Gene set: K562 PCI-34051 10UM 24H
Species: Homo sapiens
Database: Enrichr library Sciplex Drug Perturbation Signatures 2025
Set type: genes differentially expressed after treatment with a drug or compound
Resource: https://jaspar.elixir.no/

Up-regulated or higher (499):
GMPR ARIH1 CBFB UBE2D3 SLC38A6 CTSB ARHGAP35 TMEM135 APOLD1 RB1CC1 AMBRA1 N4BP2L2 KPNA4 PDSS2 SERPINH1 MAP7 HSDL2 TYW1B MTREX COPB1 BACH2 PRKD2 NUP62 TAF5L CAP1
RALA SETD3 SCIN CDK17 SLC7A6 GPATCH8 TOP6BL TULP4 WDFY2 RNF138 TBXAS1 RABGAP1 WDR37 CNNM2 RRP12 FOXK1 INO80 DYNC1H1 PDLIM7 PSMA2 STX8 UPF2 KEL WDR26 TRAPPC10
STYXL1 FRMD8 PRRC2B TOP1 STAU2 MARCHF7 SLC25A37 DLGAP3 MDK UBA6 CYB5B ITCH ACOX1 SLC20A2 ANKRD28 CPEB3 KEAP1 FANCM ACLY PHF21A CCSER2 PLIN3 RAPGEF2 TMEM156 PPP1R9B
ABHD2 STIL GK ANGPT1 ARHGAP6 IBTK PHACTR4 SLC25A13 GABRG3 ITGA2B SLC2A13 BRD1 RMDN3 HIBADH ACSM3 SRPK1 PRPF40A AHNAK VPS13D GPHRA DR1 SLCO2B1 LCORL VCPIP1 CENPP
CEP57 PDS5A USP34 KMT2A PALS2 MINK1 PACSIN2 CREG1 CNKSR3 TXNRD1 MARK2 CHD4 NRDC POLA1 TXK ATP1B3 MAPKAPK2 BAZ1A REV1 KCNQ5 TOM1 FNIP2 LARP4B HECTD1 WIPI2
LRBA RSRP1 KIAA1328 COP1 TIMM17A WDTC1 ADGRE2 ZNF638 UFD1 MACO1 CHD6 TACC1 RAD51C UBXN7 RBM6 TTC1 TTC28 ELMO1 SKA2 PAPOLA PMEPA1 DCP1A TBK1 VAPA SLC30A5
PLCL1 KDM4C TRIM56 ZNF445 GAPVD1 LRP10 ASPH STIM2 CASTOR2 SYNRG POLK RCOR3 NPC1 MINDY2 PIK3C2A GNGT1 ARHGEF2 USP48 ZNF280D VPS45 CBL KIAA1958 TJP1 GOLGB1 FAM193A
ARHGAP42 ARHGAP24 TBC1D23 TRNAU1AP HSPH1 SNX4 VPS26C ZFAND6 SYNJ2 TNNT1 THRB PHGDH CEP350 MBNL1 SQSTM1 GGA2 UBE3C ZMYM4 SPAST ZFAND5 KANSL1 RBM5 RAI14 PRKCB SF1
CD151 SPG7 ZNF143 PTPRJ MAPK1 KIAA1191 NVL ANKIB1 IPO9 GRIPAP1 NSUN6 UBE4B PRKCA SCMH1 PPP1R12A SEL1L3 EIF3H HDAC2 AP3D1 CYBRD1 SP100 PDCD6IP RNF111 TARS2 ELF2
MLLT10 CADM2 BLTP2 BRD10 FLNA MLXIP RUFY2 ATRX EHD1 ATP6V0A1 MYO18B GFPT1 TTC3 TCF12 TBCA ELOVL6 CD84 SLC6A6 NIPBL XRN1 RNASE3 FAM78A TFDP2 SERTAD2 SNX29
NUMB SLC10A7 EMC1 AGO1 OSBPL8 STON2 SLC25A16 TOR1AIP2 EIF2S2 CANX TM9SF4 PEX6 FGGY ZNF804B PPP1CC MTDH GDA CLIP2 CPEB4 HECTD4 DENND4A MTF2 PIP5K1B PLEC EIF4G3
NETO2 LCOR INSIG1 E2F3 RSF1 FOXO3 SPAG9 AKAP9 MSH2 BANP FOSL1 JARID2 TRIM27 TMEM245 STX18 NPEPPS JMJD1C CAPN2 GOLGA4 FNBP1 PROC CHD9 LPIN1 AFG2A RPS6KA3
MED13 MCFD2 R3HDM2 ARL15 STEAP1B LRCH3 KDM2B RCOR1 TBCE ELAVL1 LRRC61 CEP250 NUP153 CMBL MED15 PAPSS1 PRPF40B SRGN PHF12 LYPLA1 PLEKHA5 USO1 ARID2 DSCAM ERC1
SENP7 ENOX2 NFXL1 CLEC16A MUSK LARP4 IL16 AGPAT4 S100PBP YES1 METAP1 EIF3A ZCCHC7 FYCO1 RAB5A TDP2 SMARCC2 SENP5 KDM6A TAPBP SREBF2 LRRC41 LBR SLC4A1 FAM13B
ADAMTS3 CDK19 RTF1 TP63 CHPT1 ZGRF1 CD53 TBC1D14 KIDINS220 ERI1 NBR1 PRKAR2A OAZ1 LRRC8B TAF15 CTTN ZNF346 TDRD3 RLF TUFM OTUD7B TICRR USP45 SEPTIN6 DENND4C
PRAME YTHDF3 XKR3 KIF5B SPIRE1 TPST2 LRPPRC CRK TUSC3 YIPF5 USP12 MBTD1 NR6A1 CALN1 R3HCC1L NR2C1 ATP11B PPM1A RSBN1 SSBP2 FKBP5 ZMYM2 DHX9 RAP1A RABL6
MCPH1 AIG1 KAT6A SHLD2 JMJD6 USP32 ATP6V1C1 AGFG1 PSMB5 PTPN11 ZC3HAV1 TNFRSF10B ZNF644 WASL PIP5K1A HMBOX1 TRAF6 EDEM3 TBPL1 DCTN2 WASF2 SLMAP CNST CNTNAP2 TANGO2
RAD51B NKTR HDAC9 ZNF217 GSE1 CEP85L USP4 RANBP9 GTF2B RIC1 ANKS1A KIF13A RNF24 PCDHB16 CPEB1 SLC35B4 RPS6KC1 RBBP8 SCART1 ZNF326 ATIC CYTH1 NMT2 PHF14 ST6GAL1
MAP3K20 NPLOC4 ACER3 LRSAM1 PUM2 NF1 TENM1 MAP7D1 PPP2CB UGGT1 BAZ2B SRSF4 TOP3B NSD3 PRR14L UBE2I VPS53 SOS2 CHCHD3 ACTR10 ARHGAP15 SMYD3 NUP88 AHCYL2 UGP2
PROS1 CYRIB IL1R1 CDK5RAP1 SLF2 PSMA1 ANKRD17 MAP3K5 STAM TSTD2 PSMD14 LDLR PTPRS XPO6 LIN28B NEDD4L ATL2 UBN1 MKRN1 ELP4 PRC1 SLC44A4 RSU1 ADGRE5

Down-regulated or lower (497):
QKI, PRKAR1B, XRCC4, UBR1, U2SURP, MRE11, KNTC1, MRPL13, YEATS2, EGFL7, REV3L, MKI67, UBC, ANTXR2, FCHSD2, ATP6V0A2, SEPTIN9, SRRM1, LARS2, HNRNPF, RHOT1, MBNL2, SMARCA2, ZFR, LONP1,
ITFG1, R3HDM1, BRIP1, LDHA, ERBIN, MINDY3, PRKCSH, CDC42SE2, SLC7A11, GNB1, FOXK2, FAM171A1, RPL37A, YY1AP1, GMPS, NIN, RPN2, ZMYND8, HSPA9, ENO1, VHL, FZR1, G3BP1, G3BP2, MND1,
ARFGEF1, KIF20B, CD81, INTS9, BRCA1, FAM178B, UCHL5, DHDDS, VIM, DIAPH1, NUFIP2, RPS6, PIK3CB, KDM5B, TAOK3, EIF3I, MECP2, TPM3, RAD23B, CEP57L1, CLIC1, MAP3K4, RPSA, UBA2, RPLP2,
RPL7A, BRAF, SGMS1, SEMA4B, CTNNA1, HEATR1, MAP4K4, EIF2B3, APRT, APTX, IQGAP1, IMMP2L, RPS8, ANKRD11, KDM4B, TFRC, SZRD1, UBE2L3, TTC7B, INTS7, BAZ2A, VDAC2, CALU, CSE1L, SETD2,
PRKAR2B, TBCK, PPIL2, ESF1, ATAD2, DDIT4, RPS5, ADGRV1, USP15, CHST11, NT5C3A, ATP1A4, SUPT16H, SOS1, TBL1X, CLCN3, STAMBP, RPS29, MARCHF6, PHLPP1, LTBP1, MRTFB, ZNF148, BRD4, CSDE1,
KHSRP, ZNF124, LTAP1, SLC38A1, WDR70, GLUL, CMIP, NUP43, BCAS3, ACTR2, MYO1D, CASS4, QSER1, XPO1, TMEM184B, AK1, STK40, LRP12, TNFAIP8, KRT8, CBX3, TMEM50B, HBA1, MARCHF3, SF3B3,
KLHDC10, AP2M1, ATP5F1B, RBM3, TMEM164, EHBP1, RPS3, FRYL, RALY, CALR, PPP3CC, KDM2A, MAML2, UTRN, KRIT1, USP6NL, EIF4G2, PA2G4, RPS16, UBTF, VMP1, CCDC57, ST3GAL2, HNRNPR, ELP2,
FAM168B, DYNC1LI1, ASF1B, RBM20, SLC25A21, NEBL, TCP1, CARD11, HIF1A, ANO10, MACROD1, PFKFB4, NUP210, ETFA, SLC25A2, PDLIM5, STAT6, ACSL4, ZNF586, CD55, BICRAL, CERS6, ITFG2, TMEM165, PRKDC,
EGLN3, PRDX5, TUT4, KMT5B, NRF1, DNAJC11, FGF13, PPA2, FBXL20, SORBS1, GALNT5, SF3A3, GOLGA3, COPA, ANP32B, RPL19, MTFR1, RPS18, RPL28, SMARCC1, SAMD4A, CREB3L1, RAD17, CRKL, EZH2,
EXOC4, UBE3A, PTPRA, MCM9, UVRAG, CDKAL1, MPC1, STARD3, GLO1, SCN9A, TRIM24, TPI1, MRPL37, ARHGAP11B, DARS1, MLEC, GBE1, SMARCAD1, YDJC, ACTR3B, TMEM116, COG5, GPBP1L1, MCU, RAB7A,
YWHAZ, RNASE1, WDHD1, DNM1L, ALDH1A2, KMT2E, HMGCS1, CUL4B, APOE, CHD1, PSMD5, NEDD4, SHPRH, KIF14, DLGAP5, MCAM, DMGDH, LIMS1, CAB39, RPL35, PRKAA1, PIEZO1, SCYL1, NSD1, PIAS1,
HDLBP, MTCH2, CHD7, EPRS1, CR1L, CENPF, SFMBT2, MAPK8, BRWD1, CEP295, TMEM87B, NDUFS4, RBMX, YWHAB, SLC25A25, PAICS, FOXJ3, NAP1L1, DCHS2, ZNF292, LOC112694756, VPS13B, GLRX3, YME1L1, CBX5,
ATF7IP2, MICAL2, KPNB1, MFN2, BTBD1, WWOX, GAPDH, FBXO17, ZNF276, RHOBTB3, SERF2, PPP4R3A, METTL2A, SBNO1, DRC8, ATAD2B, EMP3, RPLP1, ZNF652, CENPE, TPX2, RAB27A, RPS12, FANCA, TGFB1,
RCC2, KIF2A, AFG3L2, SET, CLIP1, EGLN1, TBC1D31, XXYLT1, UBXN2A, RPL34, RAPGEF1, RPL27, ENOSF1, SERPINB9, SLC29A2, ACTN4, LARP1, TNIK, EPB41, HP1BP3, DGCR8, STRBP, KMT2C, XPO5, CCDC18,
NDUFS1, SQLE, GLG1, THOC1, SCAI, SCAF8, RPS2, GFOD1, UQCRH, TRA2A, BCOR, SCLT1, OS9, UBA52, CFAP20DC, SSR1, ZEB2, MRPS27, GART, TPR, CREBBP, SEC13, ADCY8, PTBP2, PABPC1,
BIRC6, NOP2, AQR, RBM33, SESN2, NAA25, PTBP3, PPP2R5E, ATF7IP, MYO3B, EFTUD2, PGK1, NEMP1, ICE1, ABCA3, P4HB, FARS2, TRIM37, WNT5B, SPRED2, FBXL13, DAPK1, HACD3, TAF1, NAP1L4,
CFH, TRIM28, ASPM, CDC7, DDX39B, FDFT1, HBG2, TMEM123, IGF2BP1, NCAPD2, CRPPA, SIK2, MEIOB, UBAC2, RNF169, RFC3, ATG7, SNRPA, RPL32, HSPB1, ZFYVE9, CDC123, ZBTB20, BRIX1, SMARCA5,
VEGFA, SMC6, PPM1G, DTNBP1, BCLAF1, NCOA2, FNBP4, NUDC, STRIP2, NIPSNAP2, BCAT1, PXDN, WDR45, SORCS1, PTBP1, VCL, HBG1, SRRM2, MARK3, SCD, OSBPL3, SCAND3, MCM4, NUSAP1, FAF2,
PPP2R5C, ITGB1, ANO6, SRSF10, HSP90B1, SEH1L, TGFBR3, PICALM, BMPR1A, MAP1B, PRKX, PPP1CA, SMC4, SLC71A2, TACC3, RPS11, NUP214, SERBP1, XPO4, TRAP1, TNPO2, POLG2, MEIS2, SPIDR, ATP11A,
FTL, B4GALT5, PPM1F, TLK1, RPL35A, ADAM10, P4HA1, SUPT20H, GSK3B, EXOC6, APLP2, CAPZA1, TIMP1, FAM13A, ATP2A2, PCSK6, MAP4K3, FBXO42, DNMT3B, UBR5, ZYG11B, DNAJC6
